GCHFR
Homo sapiens, CM4AI KOLF21J CRISPRi Gene Perturbation Atlas, Harmonizome

Up-regulated genes (203):
CD5L, GLYATL1B, PIK3C2G, CDK1, PTGDR2, SNPH, ZNF705A, TCEA3, RNF123, HLF, EDAR, OR10AG1, NPIPA8, TEKT5, GNLY, ZNF257, PRPF3, CBX8, CENPQ, RXRG, ALPK3, RAPSN, ISL1, TSPAN8, GPX5,
APOBEC4, SERPINB9, UTS2R, CARD18, ARHGAP12, SYCP2, PKD1L1, GABARAPL1, CIB4, DLL4, GCSAM, DDC, IL10RA, CDC25A, SLC26A4, NXN, TTC16, SERPINA10, KLK5, NCR3, LEPROT, ATOH1, DDX53, CYP3A4, SCN2B,
GARIN5B, DUSP9, AANAT, ACKR4, HPR, CEBPE, TRIM67, ERMN, ALG10B, CCND1, SLC26A9, ZNF621, NLRP3, ACOT4, GEMIN2, UNC45B, KCNK3, HRH4, C15orf62, TRIM45, BTNL2, GBP2, PXDC1, SPR, SPACA5,
VCX3A, TRAF3IP3, VGLL2, ABLIM2, CPA2, GC, KLK3, CABCOCO1, AGXT2, GNGT2, MRPL53, LIPF, CDKN2B, SLITRK1, DPRX, SHROOM4, TNFSF8, RASSF10, C16orf78, SBK3, SIX3, DNAI7, SQOR, DYNLT1, FOXP3,
TEX12, HCK, OR52E5, CYP2A6, LDHC, MYRFL, COL13A1, TPSB2, C4orf17, SH2D7, CCR3, ACTG2, HTR4, MPO, LY6G6D, CDKN1B, ACKR1, ANKRD53, PRR35, HAPLN3, OR4D9, ARL5C, R3HDML, B3GNT3, GSTA4,
TCIM, TAS2R10, TGFB1, CDH24, TNFRSF19, EDEM1, C11orf91, HLA-DOB, DYNC1H1, TMPRSS6, ACSM5, NR5A1, NUTM2D, PRG4, PIGX, FOXC1, SSPN, PNLIPRP2, FOXS1, WNT11, KISS1, ABRA, ACSBG2, GFRA3, CFAP97D2,
SGSH, TTC22, SH2D4B, WDFY4, CTSF, GFRAL, WNT8B, ZNF503, CD27, GLT6D1, PCDHA7, CXCR5, SLC5A11, SDC4, RAMP3, GPR52, SLCO5A1, TXNDC11, DMRTC1B, ZNF771, CCDC116, TREM1, EPCIP, ANKRD7, TGM1,
GUCY1A1, OR5B12, TRNT1, RASAL3, CLDN9, TTC24, ACTL8, RPRML, SLC9A3, RHCG, HLX, NRAP, MS4A18, TRIM77, WNT7B, GDA, PROX2, VXN, NOM1, PEX11A, XKR3, KCNA2, THTPA, SERPINA5, PILRB,
GARS1, TMEM256, OR51I2
